# BRD-K07781799

Organism: Homo sapiens
Source: Harmonizome dataset LINCS L1000 CMAP Chemical Perturbation Consensus Signatures
Set type: small molecule perturbation
Association: gene-small molecule associations by differential expression of gene following small molecule perturbation
Measurement: gene expression by L1000 assay

Increased expression (217):
ICAM1, SPRY2, MTUS1, TLE1, MOCS1, PTPN6, ZFP36, SPSB1, GEM, EGFR, SLC12A7, GRK5, ETV5, DDR2, RNF19B, TCF7, GOLIM4, HYOU1, WDR45, NPC1, DUSP5, ECHDC3, RHBDF2, CXCL14, EZR,
WBP2, ADAM17, IER5, TLE3, PCK2, ITSN2, PRKD2, EDEM1, CXCR4, ABL2, NRCAM, NUP210, ABLIM1, PBXIP1, CFDP1, FGF9, TSC22D3, MAFF, KLF9, BAZ2A, NFKBIA, ARID4B, BCKDHA, TP53BP2, GRAMD4,
NDRG4, MORC4, KLF7, BMP2, BCL6, BSDC1, RND3, NFIL3, ITIH5, FICD, TNIP2, PPP1R15A, FLCN, ZSCAN18, HLA-DQB2, ADGRF5, PPP2R5B, RRAD, HSPA6, SMURF1, CLSTN3, SPTBN1, RNMT, MTCL1, ITPKC,
KRT75, PRKCD, PTPRE, SERPINB1, TMEM120B, SH2B2, ABHD2, LONP1, SEC24C, NRIP1, PDE1C, ZMIZ1, MAPK8IP3, MICAL1, PELI2, RUNX1, MBNL2, GALNT6, IRF9, SOWAHC, BRD2, ASXL1, SLC38A7, RAB31, GGT5,
ARMCX3, SQSTM1, CD79A, HIVEP2, NOP53, INSR, TAF1D, TNFSF10, GRB10, ZSWIM8, MLEC, A2M, ANKRD11, PLPP3, SGK1, PANX1, FAM193B, RALGDS, NMNAT2, PDZK1IP1, TSC1, NEFM, SDHA, FBLN5, PDGFA,
RYBP, SETD5, TACC2, ENO2, GBA1LP, NAV2, SLIT2, SVEP1, PLAT, NGFR, DDX49, IL36G, RGS16, DENND3, BTG1, HYAL1, PLEKHA1, RNF39, TBX6, NAT9, LDLR, WHRN, ELMO1, FLT1, SPRY4,
DDAH2, AKAP12, SCIN, OGFOD1, ARID5A, PSG7, DNAJC6, POU2AF1, RUFY3, COL1A1, CUTA, KLF13, ATP1A3, SEL1L3, WSB1, CREB3L2, F2R, LY9, CORO1B, UPP1, MACF1, HSP90B1, ZBTB43, MGP, ERO1A,
DYRK3, NRXN3, SAMD4A, ARID5B, RENBP, MAPRE2, PNMA2, BCL2, CISH, CLIP1, OSMR, DNAJB2, PLA2G4C, RNF24, TMEM260, KIAA0319L, THBD, GSN, SERPINH1, NEU1, SPARCL1, BAG3, PTCH1, EIF2AK3, FBXW4P1,
MGLL, BNIP3L, CD3D, PLXNA2, FLRT3, CNPPD1, OLFML2A, INPP5K, KHDRBS3, WNT11, HDAC5, CDK5RAP3, ANXA2, TRIB3, LIPG, MARK4, PLVAP

Decreased expression (276):
PIGB, ZBTB14, MNS1, MTNAP1, PSMC1, ICE2, CDC123, GCHFR, ETF1, ASH2L, SEPHS1, ZNF613, ASIC2, FIRRM, PSMA4, CBFA2T2, DCTD, MEPE, MAD2L1BP, ZNF692, GAPDHS, RS1, FAM111A, UQCRFS1, KIR2DS4,
S100A5, SRF, EXOSC9, CINP, CHAF1B, BUB1B, IFNG, RBL1, MORF4L1, PLK4, SESN1, COQ2, CENPN, MTCH2, POLR3K, NDUFS3, SMC2, MRPL20, RANBP6, SRSF3, MRPL35, ZNF177, NUDT1, EIF4E2, FOXE3,
LRRC14, RMI1, RPUSD2, MED20, MRM2, MOB1A, ARPC5, CFAP43, HRH4, NCAPG2, GTF2E1, PDS5B, POP4, SPDL1, TLR8, E2F5, PEX11B, NAA50, NKX2-2, WDHD1, ATP6V1A, PALS1, SMC4, DEPDC1, USP1,
RIBC2, POLE3, GEMIN2, NCOA4, POLR2D, ETFA, APH1B, NIF3L1, CEP63, NDST4, INTS8, ACTR2, RAD51, HDAC2, RFC3, PARPBP, EDDM3B, GLMN, RAD54B, PKD2L2, MYD88, PAPOLB, SMCHD1, MRPL36, CCNE2,
DEFB126, SDHC, PRUNE1, ZMYM6, TDP1, GPR88, KLRC3, PRRX2, DYNLT1, PPP1R2C, RPL10L, PARP11, PPP4R3B, NME8, VRK1, GYG2, TRMT9B, RAD51C, RXRA, ELSPBP1, MLANA, PAX9, OR2F2, EFHC2, HBE1,
HOXD9, GPC5, ZNF204P, OIP5, SLC25A17, ZNF518A, RNF114, MEIS2, REXO5, DLK2, FEN1, LSM3, ZNF391, TCEAL2, VAPB, CNKSR2, ZBTB25, SRSF7, PHF14, TEX30, CDC6, TTC4, SLC14A1, ADI1, CELA2A,
STMN1, PHKB, TMEM177, NEIL3, MSL1, KIF18B, CENPA, CD1E, PPAT, SUV39H2, DCLRE1A, RCL1, JAK2, IPO8, ING2, P2RY10, NUP160, N4BP2L2, PPP1R17, THAP9, BAG2, ADPGK, AVPR2, FAS, MCF2,
RWDD2A, MACIR, OR2J2, SLCO5A1, MFAP3, SLC30A4, GZMB, EBAG9, SLC30A10, ERI2, NKX6-1, ERMP1, ADGB, CRISP1, ESD, NUP155, HSD17B1, RAB11FIP2, TMEM168, KLHL9, NOTCH2, CDH9, DOT1L, ANTXR1, CDC25A,
ANAPC1, MACROH2A2, KPNA5, DLGAP1, GDF9, CHEK1, MED27, HOXD13, ZBBX, TSPAN8, GLO1, DONSON, HOXD11, ACSBG2, H2BC11, PLEKHA2, SLC2A8, FBXO24, CSDE1, TMEM134, DNA2, ZNF675, CFAP69, CCT6B, PLK1,
BTC, ZFP37, XPNPEP1, CLN5, ADAM29, PARP16, PRKD3, MYO19, PPWD1, GPR6, DEK, FOXG1, KLF3-AS1, METAP1, NSG1, CCNB2, PRM2, POP1, IFT56, ANGEL1, DPY19L2P2, RAB40A, MRPS14, NUP107, PRPS1L1,
ADGRE1, CSTF1, NEK3, ATP8B3, PCDHB8, BRCA2, CEP290, IFNW1, ZBTB6, DTYMK, MYO5C, HMGN1, DUT, CDC40, TGS1, PPP1R12A, ORC1, SAXO6, IAPP, NSL1, RRM2, MTX2, RAD23B, ATAD2, LPA,
PPP1R1A
